Gene set: HM13
Species: Homo sapiens
Database: Harmonizome dataset LINCS L1000 CMAP CRISPR Knockout Consensus Signatures
Description: histocompatibility (minor) 13. The protein encoded by this gene, which localizes to the endoplasmic reticulum, catalyzes intramembrane proteolysis of some signal peptides after they have been cleaved from a preprotein. This activity is required to generate signal sequence-derived human lymphocyte antigen-E epitopes that are recognized by the immune system, and to process hepatitis C virus core protein. The encoded protein is an integral membrane protein with sequence motifs characteristic of the presenilin-type aspartic proteases. Multiple transcript variants encoding several different isoforms have been found for this gene. [provided by RefSeq, Jul 2008] (NCBI Entrez Gene Database, 81502)
Link: https://ncbi.nlm.nih.gov/gene/81502
Set type: gene perturbation
Association: gene-gene associations by differential expression of gene A following perturbation of gene B
Measurement: gene expression by L1000 assay

Increased expression (250):
S100A8, CD9, APMAP, IPO13, MAOA, EIF5A, FASN, DCXR, IGFBP2, NRGN, PSMF1, F12, TIMM22, SLC3A1, CA12, SDC1, GPX3, DIPK1A, EMP3, CASP2, S100A9, PLAAT4, VTCN1, HNRNPL, CRYM,
MMP9, POLR2L, SF3A2, HTRA1, RAPSN, HBB, RAB13, BLNK, CTSD, FTH1, CIAO3, ZNF580, SLC5A6, VPREB3, PTMS, TMEM158, FABP1, TGFB1, IGFBP1, PRG2, TMT1A, MS4A1, LYL1, LCN2, TRIM28,
PYGB, DDR2, TLN1, RANGAP1, HLA-DOB, LDOC1, PRKACB, LTF, FSD1, TXNDC9, TGFA, SLC1A1, SNCA, CHI3L1, IL7R, FXYD2, TCL1A, KRT15, PIEZO1, PLOD2, ATP6V0E2, ENTPD6, WASF1, ARHGDIA, AP2S1,
ETFB, MZT2A, SH3BGRL, NVL, G6PD, TRAPPC3, PRRC2A, GLDC, PCYT2, PLPPR1, E2F2, TSPAN4, OTUB1, PCCB, ARPC4, STAT4, BCL7A, ARHGAP22, VCAM1, CD79A, GPX1, CYB5A, LST1, FST, KLK5,
CLEC10A, BIRC5, ACSM3, POU2AF1, THAP11, MZB1, FOLR3, CTSK, PRR7, SLC27A5, EXT1, NPM3, ENG, GALNT3, LGALS2, ALB, ZNF274, CPVL, WDR13, H2AX, CAMP, CD19, PTK2B, ISOC2, EIF1AY,
CNOT3, RAB29, MT1G, EHHADH, ACAT2, RNASE6, BCHE, PTPRK, CRP, NUDT1, ITIH3, HMGN4, PLK1, ZDHHC4, CDH16, KRT17, NT5E, DEAF1, BGN, NPC2, NME4, CCL5, THOC6, DHCR24, TSEN34,
LSM2, PON3, ARRB2, RTN3, TARP, ANTKMT, CCDC85B, MT1HL1, ALCAM, MMP15, UGT2B28, HMGA1, PMVK, BAD, NPRL2, CDC7, ALDH2, IPO9, TBC1D9, YKT6, COPE, IFI30, FADS1, PRKAR1B, INTS1,
KRAS, SMAGP, APOH, DNASE1L3, LIMD2, CLCA1, SPCS3, OLIG2, DGKZ, AMBP, SMURF2, CCL19, FPR1, ERCC1, GATAD2A, VPS51, TEX30, SMARCD2, PCP4, PTPRCAP, CPTP, LYN, TP53TG1, SLC25A22, PRPF19,
CALM3, KLRK1, CREBL2, RCC1L, TFR2, STK39, ENO2, SH3BGRL3, VAC14, CAPG, ASGR2, CEACAM8, FUCA1, S100A12, GNPTAB, UGT2A3, AK4, STAG3, DEFA4, FAAP100, NOL3, NQO1, GLB1L2, MOGS, SLC7A8,
CD8A, APRT, TRAPPC6A, WDTC1, FADS3, CDT1, SLC4A2, MBOAT7, MT3, H1-2, CD74, TMBIM1, SPINT2, POMZP3, CCDC47, DPM3, RAB20, SLC22A17, GCAT, ADAM9, WRAP53, NSMF, ADSL, MYBL1, MLF2

Decreased expression (249):
CHAC1, RTN2, MYBPC1, COL15A1, S100P, IFI27, GPM6B, ACTA1, TENT5A, TTN, COG7, KLHL41, IFI44L, HERPUD1, DLK1, TPBG, SPATS2L, ANK2, COL5A2, EGR2, TNNC1, MYL1, IFIT1, EPB41L3, ITM2A,
ASNS, CKM, DCN, CADM1, PSAT1, PDZRN3, TNNC2, ATP2A2, PRDX2, MYL2, MYOT, ADAMTS5, NID1, CHGB, BTBD3, TUBB2B, LDB3, TNFSF10, MPPED2, OGN, ASS1, ABCG1, ANXA5, TPM3, RHOBTB3,
PDE4DIP, HEY1, TNNI1, AGR2, ATP1A2, RGCC, EGR3, CSRP3, HSPB8, SSBP2, IRS2, PDGFD, FABP5, SMPX, ATF3, ISG15, SPRY2, NR4A2, MECOM, ACTN2, ANOS1, SLN, CEACAM5, SLC7A11, STC2,
RET, TNNI2, LMCD1, EGFL6, KCNJ2, LAMA2, MX1, COL21A1, FBN1, COQ8A, MAF, FMO2, ENO3, GSN, MB, SYNM, TPPP3, JAM3, MSX1, ATF4, NFATC3, TSPAN8, EDNRA, ZNF106, PKIA,
ITIH5, CD55, UQCRC2, POPDC3, CEACAM1, ENPP2, ATXN1, MYL11, MYH2, AP1S2, LUM, TBX3, PCSK5, TNFAIP2, ID1, PLAGL1, MID1, COL14A1, ACTA2, WARS1, FGF13, DES, DDX11, OAS1, FBLN1,
COL3A1, KLF4, CLIC5, ACTC1, HMBOX1, EMCN, AOPEP, VLDLR, NR4A1, CSRP2, QKI, JMJD1C, ABLIM1, MYOZ2, ID4, ECM2, ZEB2, OXA1L, MATN2, GCH1, CAPN3, ASAP1, FABP4, TGFBI, GASK1B,
DCLK1, SORBS1, EDNRB, OSR2, SLC39A6, GTF2H2B, TLE4, SNAI2, PELI2, ID2, ZEB1, FRZB, RCAN1, ATRX, TNNT1, LGALS3BP, ZFAND5, IFRD1, MXRA5, PBX1, MEIS1, DMD, SEMA6A, PALMD, CDH5,
GUSBP3, IFI44, RASA4, EML1, RAB9A, CA3, RAB1A, BDH2, PLXDC1, LMO2, FZD10, MAP2K6, RALB, FGFR1, NEBL, PFDN4, CCNG1, CPD, BCAT1, FLT1, TTC28, CCN2, PDLIM3, ABCA8, NPIPB3,
CASQ2, FZD6, BHLHE41, EMC2, EIF5, STC1, CHN1, SMPDL3A, DUSP10, MCL1, SGCD, TMEM47, PCDH9, ADGRL2, TFF3, ALDH1A2, TCIM, CH25H, FBXL12, FZD3, OAS3, GOLM1, SLC2A10, PDLIM5, TFRC,
SEMA3A, MITF, PDZD2, IGF1, PTN, TARS1, MFAP4, PODXL, ZKSCAN1, FNBP1, RELB, AKR1C2, PCOLCE, ATP2A1, ABCA1, FHL1, CACNA1A, NR4A3, CEACAM6, HOMER1, NRBF2, SH3BGR, TM4SF1, MYOZ1
